# proadifen-5807

Organism: Homo sapiens
Source: Harmonizome dataset CMAP Signatures of Differentially Expressed Genes for Small Molecules
Set type: small molecule perturbation
Association: gene-small molecule associations by differential expression of gene following small molecule perturbation
Measurement: gene expression by microarray

Increased expression (98):
- NPTXR (neuronal pentraxin receptor)
- ELN (elastin)
- CNNM4 (cyclin and CBS domain divalent metal cation transport mediator 4)
- CACNA2D1 (calcium voltage-gated channel auxiliary subunit alpha2delta 1)
- TFEB (transcription factor EB)
- BAIAP2 (BAR/IMD domain containing adaptor protein 2)
- YIPF4 (Yip1 domain family member 4)
- SLC10A1 (solute carrier family 10 member 1)
- KMT2A (lysine methyltransferase 2A)
- CYP2A6 (cytochrome P450 family 2 subfamily A member 6)
- EHBP1L1 (EH domain binding protein 1 like 1)
- KRT6B (keratin 6B)
- SMAD7 (SMAD family member 7)
- NRP1 (neuropilin 1)
- ARTN (artemin)
- PCDH12 (protocadherin 12)
- PDPR (pyruvate dehydrogenase phosphatase regulatory subunit)
- LLGL1 (LLGL scribble cell polarity complex component 1)
- LYPD3 (LY6/PLAUR domain containing 3)
- OSBPL10 (oxysterol binding protein like 10)
- ABCG2 (ATP binding cassette subfamily G member 2 (JR blood group))
- CHST3 (carbohydrate sulfotransferase 3)
- PRMT2IP (PRMT2 interacting protein)
- MAN2A2 (mannosidase alpha class 2A member 2)
- TBCD (tubulin folding cofactor D)
- ZMYND8 (zinc finger MYND-type containing 8)
- CCNT2 (cyclin T2)
- IL6 (interleukin 6)
- ELK4 (ETS transcription factor ELK4)
- SCN9A (sodium voltage-gated channel alpha subunit 9)
- BRWD1 (bromodomain and WD repeat domain containing 1)
- EML2 (EMAP like 2)
- RRAGB (Ras related GTP binding B)
- TNFAIP3 (TNF alpha induced protein 3)
- PPARD (peroxisome proliferator activated receptor delta)
- CD58 (CD58 molecule)
- CDC42 (cell division cycle 42)
- SLC7A1 (solute carrier family 7 member 1)
- CCL27 (C-C motif chemokine ligand 27)
- DNAJC4 (DnaJ heat shock protein family (Hsp40) member C4)
- TNFAIP1 (TNF alpha induced protein 1)
- C4BPA (complement component 4 binding protein alpha)
- BFSP1 (beaded filament structural protein 1)
- RASA2 (RAS p21 protein activator 2)
- MATCAP2 (microtubule associated tyrosine carboxypeptidase 2)
- PVT1 (Pvt1 oncogene)
- PLK3 (polo like kinase 3)
- RPP25 (ribonuclease P/MRP subunit p25)
- DUSP1 (dual specificity phosphatase 1)
- CATSPERZ (catsper channel auxiliary subunit zeta)
- RAPGEF5 (Rap guanine nucleotide exchange factor 5)
- ARC (activity regulated cytoskeleton associated protein)
- GATA4 (GATA binding protein 4)
- JUND (JunD proto-oncogene, AP-1 transcription factor subunit)
- CXCR6 (C-X-C motif chemokine receptor 6)
- HAPLN1 (hyaluronan and proteoglycan link protein 1)
- NUS1P3 (NUS1 pseudogene 3)
- PRB1 (proline rich protein BstNI subfamily 1)
- NPY4R (neuropeptide Y receptor Y4)
- CTSG (cathepsin G)
- FZR1 (fizzy and cell division cycle 20 related 1)
- KLF1 (KLF transcription factor 1)
- ARID1A (AT-rich interaction domain 1A)
- STK4 (serine/threonine kinase 4)
- RHBDF2 (rhomboid 5 homolog 2)
- RWDD2A (RWD domain containing 2A)
- PLEKHF1 (pleckstrin homology and FYVE domain containing 1)
- FBXO41 (F-box protein 41)
- CTSF (cathepsin F)
- UNC119 (unc-119 lipid binding chaperone)
- ATF3 (activating transcription factor 3)
- SOS1 (SOS Ras/Rac guanine nucleotide exchange factor 1)
- EGR1 (early growth response 1)
- SPACA9 (sperm acrosome associated 9)
- LIMS2 (LIM zinc finger domain containing 2)
- TRPA1 (transient receptor potential cation channel subfamily A member 1)
- RARG (retinoic acid receptor gamma)
- AGT (angiotensinogen)
- SLC18A2 (solute carrier family 18 member A2)
- PCNX1 (pecanex 1)
- CXCL2 (C-X-C motif chemokine ligand 2)
- PC (pyruvate carboxylase)
- CDKN1C (cyclin dependent kinase inhibitor 1C)
- IFIT2 (interferon induced protein with tetratricopeptide repeats 2)
- BICC1 (BicC family RNA binding protein 1)
- MAPT (microtubule associated protein tau)
- NPIPB15 (nuclear pore complex interacting protein family member B15)
- OR52A1 (olfactory receptor family 52 subfamily A member 1)
- IQSEC2 (IQ motif and Sec7 domain ArfGEF 2)
- TPM1 (tropomyosin 1)
- TSC22D4 (TSC22 domain family member 4)
- GNAQ (G protein subunit alpha q)
- TSKU (tsukushi, small leucine rich proteoglycan)
- IRAK4 (interleukin 1 receptor associated kinase 4)
- KCNJ1 (potassium inwardly rectifying channel subfamily J member 1)
- GSTM5 (glutathione S-transferase mu 5)
- FAM50B (family with sequence similarity 50 member B)
- FOXO4 (forkhead box O4)

Decreased expression (99):
- ACSF2 (acyl-CoA synthetase family member 2)
- ACTR3B (actin related protein 3B)
- ADAM15 (ADAM metallopeptidase domain 15)
- ANAPC2 (anaphase promoting complex subunit 2)
- ANKZF1 (ankyrin repeat and zinc finger peptidyl tRNA hydrolase 1)
- AP1G2 (adaptor related protein complex 1 subunit gamma 2)
- APLP1 (amyloid beta precursor like protein 1)
- ARHGAP45 (Rho GTPase activating protein 45)
- ARHGEF28 (Rho guanine nucleotide exchange factor 28)
- ATF7IP2 (activating transcription factor 7 interacting protein 2)
- ATP13A2 (ATPase cation transporting 13A2)
- C12orf43 (chromosome 12 open reading frame 43)
- C1orf56 (chromosome 1 open reading frame 56)
- CCZ1B (CCZ1B vacuolar protein trafficking and biogenesis associated)
- CDKL3 (cyclin dependent kinase like 3)
- CEP70 (centrosomal protein 70)
- CFAP69 (cilia and flagella associated protein 69)
- CLCN5 (Cl-/H+ antiporter 5)
- CNTNAP1 (contactin associated protein 1)
- CPEB1 (cytoplasmic polyadenylation element binding protein 1)
- CWC25 (CWC25 spliceosome associated protein)
- CYP27A1 (cytochrome P450 family 27 subfamily A member 1)
- DCLRE1A (DNA cross-link repair 1A)
- DCPS (decapping enzyme, scavenger)
- DDX31 (DEAD-box helicase 31)
- DEPTOR (DEP domain containing MTOR interacting protein)
- DGCR11 (DiGeorge syndrome critical region gene 11)
- DHTKD1 (dehydrogenase E1 and transketolase domain containing 1)
- ECH1 (enoyl-CoA hydratase 1)
- EN2 (engrailed homeobox 2)
- ENTPD5 (ectonucleoside triphosphate diphosphohydrolase 5)
- ERCC2 (ERCC excision repair 2, TFIIH core complex helicase subunit)
- FAAP100 (FA core complex associated protein 100)
- FADS3 (fatty acid desaturase 3)
- FAM193A (family with sequence similarity 193 member A)
- FIG4 (FIG4 phosphoinositide 5-phosphatase)
- FKBPL (FKBP prolyl isomerase like)
- FSD1 (fibronectin type III and SPRY domain containing 1)
- FZD3 (frizzled class receptor 3)
- GALNS (galactosamine (N-acetyl)-6-sulfatase)
- GAMT (guanidinoacetate N-methyltransferase)
- GRPR (gastrin releasing peptide receptor)
- GUCY1A1 (guanylate cyclase 1 soluble subunit alpha 1)
- HOXA2 (homeobox A2)
- HSD17B14 (hydroxysteroid 17-beta dehydrogenase 14)
- IL17RB (interleukin 17 receptor B)
- IMPACT (impact RWD domain protein)
- KCNN4 (potassium calcium-activated channel subfamily N member 4)
- KDM5C (lysine demethylase 5C)
- LAMA5 (laminin subunit alpha 5)
- LOC100286895 (cell division cycle 27 homolog pseudogene)
- LOC730101 (uncharacterized LOC730101)
- MAD1L1 (mitotic arrest deficient 1 like 1)
- MAP1S (microtubule associated protein 1S)
- MAPKAP1 (MAPK associated protein 1)
- MED9 (mediator complex subunit 9)
- MFSD12 (major facilitator superfamily domain containing 12)
- MICALL2 (MICAL like 2)
- MMACHC (metabolism of cobalamin associated C)
- MTHFS (methenyltetrahydrofolate synthetase)
- NBAS (NBAS subunit of NRZ tethering complex)
- NCS1 (neuronal calcium sensor 1)
- NDE1 (nudE neurodevelopment protein 1)
- NINL (ninein like)
- NLRX1 (NLR family member X1)
- NR1H3 (nuclear receptor subfamily 1 group H member 3)
- NUBPL (NUBP iron-sulfur cluster assembly factor, mitochondrial)
- OR7E156P (olfactory receptor family 7 subfamily E member 156 pseudogene)
- ORC1 (origin recognition complex subunit 1)
- OSGEPL1 (O-sialoglycoprotein endopeptidase like 1)
- PCSK7 (proprotein convertase subtilisin/kexin type 7)
- PDZD2 (PDZ domain containing 2)
- PGGT1B (protein geranylgeranyltransferase type I subunit beta)
- PIM2 (Pim-2 proto-oncogene, serine/threonine kinase)
- PRRG2 (proline rich and Gla domain 2)
- PSMB8 (proteasome 20S subunit beta 8)
- PTCD2 (pentatricopeptide repeat domain 2)
- RARS1 (arginyl-tRNA synthetase 1)
- RPL23AP32 (ribosomal protein L23a pseudogene 32)
- S100A9 (S100 calcium binding protein A9)
- SCRN3 (secernin 3)
- SCYL2 (SCY1 like pseudokinase 2)
- SELENBP1 (selenium binding protein 1)
- SERPINH1 (serpin family H member 1)
- SLC35G2 (solute carrier family 35 member G2)
- SLC5A6 (solute carrier family 5 member 6)
- SMYD5 (SMYD family member 5)
- SNIP1 (Smad nuclear interacting protein 1)
- SPEG (striated muscle enriched protein kinase)
- STEAP4 (STEAP4 metalloreductase)
- STX17 (syntaxin 17)
- TDRD7 (tudor domain containing 7)
- TLE5 (TLE family member 5, transcriptional modulator)
- TMEM242 (transmembrane protein 242)
- UBAC1 (UBA domain containing 1)
- USP27X (ubiquitin specific peptidase 27 X-linked)
- ZMYM3 (zinc finger MYM-type containing 3)
- ZNF629 (zinc finger protein 629)
- ZNF654 (zinc finger protein 654)
